Organism: Homo sapiens
Source: Enrichr library RNAseq Automatic GEO Signatures Human
Set type: genes differentially expressed between conditions of a GEO RNA-seq study

Up-regulated or higher (250):
GPC1 SPRED3 ARHGAP22 KCTD1 IFFO2 BCL10 MDM2 CALU RPL23AP53 FLRT3 SHC3 TSKU TGFB2 ARSJ TBPL1 NME1 FBN2 HBEGF ASAP1 PPARG SIPA1L3 CD276 JAG1 RAI14 DKK1
INKA2 EI24 PMEPA1 TRAF4 DDB2 TECPR2 DCUN1D3 SPHK1 NLGN1 ACTA2 TNFRSF6B CMBL LAMC2 GNG5 ADGRG1 CDC42EP2 NCKAP5 GPR4 PAPLN SDC1 RTN4 RND3 LAMP3 GDF6 ASCC3
SRPRB RRAD FN1 TTLL5 GLCE NRG1 RELN BRD3OS POLH PLK3 PARM1 SERPINE1 MIMS2 ADAMTS6 CCDC90B TIMP2 EDIL3 SLC29A1 GBE1 NFE2L3 RASSF3 LYPD1 MICAL2 C1GALT1 SGK1
INSYN2B PLBD2 CMTM7 FBXO22 SLC16A3 ITGB1 INHBA NOCT FAH GLIPR2 TSC22D2 ACBD3 ARHGAP24 LTBP2 UBE2G2 IDS RRM2B FXN AP1S1 TENM3 YBX3 COL5A1 NT5DC2 BPNT2 PCSK1
F2RL1 SMIM15 RNF19B NCOR2 PRSS23 CTHRC1 CDK7 GOLIM4 PFKFB3 L3HYPDH FAM20C PVR CD9 ATP1B1 ACVR1 CMTM4 KRT18 BAX EFNB1 PLAU SDCCAG8 CITED2 DNAI3 MGAT5B NDUFAF8
SSU72 CAPN2 ANKRD26P1 MTCL1 FGF5 ASCC2 C11orf96 S100A6 SLC6A8 RPS19 ALCAM XPC BDNF ZNF703 STX6 UAP1 EXT1 PKIA CLMB MICB CDK14 SEC31A ENC1 CDKN1A PDGFA
ZNF185 BHLHE40 AXL AEN MAMDC2 CELF2 SNAPC1 ELFN2 RNF121 PLXNA2 FRMD5 CROT CXCL1 ROR1 SESN1 MRPL50 C19orf12 NEK6 GSDME MSN RUNX1 DOCK10 MAP1B CSGALNACT2 ACAP3
TRIB1 PTGFRN KSR2 MGLL AP005901.1 RPS27L APP HES2 BLOC1S2 TIPE3 ARL4C COTL1 VMP1 FLNC MT1L TNFSF15 NDUFB2 RAB3B TNFSF4 CD59 SCN3B ANKRD50 LRRC59 BASP1 TUBB6
RPL23AP82 PLAUR ISOC1 PLPP4 PGM3 RAC2 NF2 EMP3 NES P4HA2 UNC5C TRNP1 PLCB3 RNF149 PLK2 SEC24A GALNT6 TAF7L SYNJ2 MMP14 PLA1A PTX3 GFPT2 ANGPTL4 NAV2
STARD13 USB1 TNS3 CEP170 CDKN2B C3orf52 CKAP4 TNFRSF12A GDF15 IL7R IL33R SRGN CDH2 SPOCD1 EGFR GOLT1B THSD4 SPOCK1 KIRREL1 KIFC3 SLC7A2 AFF4 SDK1 FOSL1 QSOX1

Down-regulated or lower (250):
AASS, ACBD7, ACP2, ACRBP, ACSL5, ACSS2, ADORA2A, AFAP1L2, AGER, AGFG2, AGGF1, ANP32A, APOL1, APOL3, APPBP2, AQP1, ARHGAP4, ARL15, ARPIN, ASRGL1, ATP2B1, ATXN1, B3GALT4, BMERB1, BRWD3,
BST2, C1R, C9orf72, CA11, CASP3, CASP8, CCDC25, CCM2L, CD40, CDKN1B, CDKN2C, CEP112, CEP57, CEP68, CEP97, CIMAP1B, CKAP2, COCH, COL21A1, CPT1C, CPXM1, CRBN, CREBZF, CRYBG1, CSGALNACT1,
CYYR1, DCAF11, DGLUCY, DHCR24, DHRS13, DLL4, DNASE1L3, DNMT3A, DOC2B, DPP4, EEF2K, EFNB3, EHD3, EIF2S3, ELF4, EMP2, ENPP2, ERO1B, EXOC3L1, EYS, FAABTP, FAM111A, FAM117A, FAM117B, FAM124B,
FAM78A, FDPS, FLI1, FMNL1, FNBP1, FRY, G2E3, GAB1, GABRP, GALM, GBP4, GCA, GCNT1, GDI2, GFOD1, GHDC, GIMAP1, GIMAP2, GIMAP7, GIPC3, GMFG, GNA14, GNB4, GPR162, GUCY1B1,
HAUS4, HERC6, HID1, HMBOX1, HMGCS1, HNMT, HOXD4, HSBP1L1, HSD17B11, IFIT3, IL16, IL17RC, IL3RA, ING3, INPP5K, IRAK3, IRS2, KAT7, KCNE3, KLHL3, KLRG1, LANCL1, LAPTM4B, LGALS8, LHFPL2,
LIFR, LIMCH1, LIN9, LINGO2, LOC102724560, LRRC4, MAP3K12, MEOX2, MGME1, MOAP1, MRC1, MSI2, MT1F, MYO15B, MYO7A, MYZAP, N4BP2, N4BP2L1, NCOA7, NEURL1B, NIBAN1, NPR1, NPR3, NR1H3, NRARP,
NUDT16, NUPR1, OAS3, OCLN, OSMR, OVOS2P, PAN3, PAQR8, PARP9, PATZ1, PCYT2, PDE1A, PDGFD, PHGDH, PIK3CG, PLEKHA7, PPP1R13B, PPP2R3A, PREX2, PRKG1, PSMB8, PSMB9, PSME1, PTBP2, PTBP3,
PTPN18, RAB3D, RALB, RASGRP2, RAVER2, RBBP8, RCBTB2, REL, RNF125, RNF144A, RNF144B, RNF44, RTN4R, S1PR4, SCN9A, SECISBP2L, SELL, SERPINB9, SERPING1, SETDB2, SLC15A3, SLC16A7, SLC25A30, SLC2A13, SLC44A2,
SLC7A7, SNCA, SNX5, SOCS2, SORBS1, SORT1, SP110, SPRY3, SPTLC2, ST8SIA4, STAT6, STEAP2, STK17B, STK4, STMN1, SYT7, TBC1D15, TCEAL1, TCF7L1, TEK, TENT2, TM7SF2, TMEM106C, TMEM204, TMEM245,
TMEM37, TMSB15A, TNFAIP2, TNFRSF11A, TNS2, TPD52, TRIM54, TSC22D3, TXNDC16, UACA, UBA7, VSIG10, WHAMMP2, WSCD1, XAF1, YAP1, ZBTB37, ZNF302, ZNF37BP, ZNF510, ZNF641, ZNF726, ZNF792, ZNF799, ZNF85

Set: G-Protein-Coupled Receptors Th17 Pathogenicity GSE99778 1
Study: GSE99778
